# Celecoxib-400 mg/kg in Corn Oil-Rat-Liver-1d

Organism: Rattus norvegicus
Source: Enrichr library DrugMatrix
Set type: genes differentially expressed in rat or human cells and tissues after a compound
Resource: https://ntp.niehs.nih.gov/drugmatrix/

Up-regulated or higher (274):
Cyp2a2, Erlin1, Acadvl, Hadh, Nedd4, C3, Ip6k1, SULT1C1, Kank1, CES5, C18h18orf32, Adhfe1, Mrpl41, Pdia3, Tacr1, Akr1c14, Eif2s2, Babam2, Cltc, Wbp1l, Havcr1, Tmt1a, Nt5e, Txnip, Kmt2c,
Il1rap, Stmn1, Septin9, Gjd2, Ccl22, Mrpl10, Litaf, Bola1, Cyp2c6, Pop5, Serpina10, Srsf5, Maob, Notch2, Banf1, Itih4, Cxxc5, Tmem150a, Carhsp1, Bkgd, Adi1, Fam237a, Furin, Stat3, Ugdh,
Cul3, Stmp1, Bnip3l, C17h6orf62-ps1, Pgam1, C4bpa, Nqo1, Vegfa, Rps17, Ybx1, C1s, Atp5f1a, Arf4, Gsap, Kdelr2, Ciao2a, Rack1, Pmpca, Selenoi, Cdh1, HIAT1, Rnf128, Slco1a1, Clu, Aldh6a1,
Selenof, Sc5d, Tcp1, Clec4f, Psmd2, Gjb1, Mxd4, Nptxr, Lrp1, Ppp1cb, Dynll1, Rbbp7, Selenop, Mrps33, Apoa2, Calm2, Ddx6, Mrpl16, Slco2b1, Tsen34, Zwint, Psma6, Ubl3, Slc25a10, Enpp3,
Cd14, Atp6ap2, Pecr, RGD1565157, Pcbp1, Immt, Atp5pb, Smim14, Cyp2c11, Stk10, Canx, Serp1, Snx3, Ebp, Pah, Apcs, Fabp7, Bcap31, Uqcrc2, Gnpnat1, Ctsc, LOC100910973, Dpys, Plekhb1, Manba,
Ugt2b15, Comt, Cd302, Nfe2l2, Mal2, Gclc, Adra2b, Osgin1, Slc39a8, Mvk, Icam1, Gk, Ubqln1, Inmt, Tubb4b, LOC100125365, Fermt2, Rab5if, Cxcl1, Fndc3a, Atp2b1, Cisd1, Rpsa, Ahcy, Rps10,
Tmem256, Sypl1, Psma5, Ccl6, Chpt1, Tjp1, C9, Sar1b, Clpx, Gfm1, Rbbp6, Rps20, Hectd1, Hprt1, Gadd45a, Asgr1, Hmgcs1, Ybx3, UGT1A6, Hmgn1, Manf, Cyb5a, Cnih4, Ermp1, Ube2l6,
Sts, Diaph1, Echs1, Cyp1a2, Creld2, Irf2bpl, Auh, Cbs, Hspe1, Cpt1a, Akr7a3, Hp, Sdcbp, Sdf4, LOC685548, Cyp3a23-3a1, Gabarap, Pon1, Hsbp1, Snrpel1, Atp5mc3, Inpp5b, Usp14, Gsta2, Tmed7,
Acss2, Plbd2, Dram2, Pgrmc1, Marchf6, Ece1, Oas1k, Insig2, Ninj1, Pyroxd2, Sec11a, Tmem205, Cp, Gsr, Sub1, Decr1, Osbpl9, Slc19a2, Hadhb, Alas1, Dlat, Dpp4, Napa, Cyp51, Rps3a,
Yipf1, Aldh3a2, Esd, Ptpn11, Map2k5, Ephx1, Rbis, Zfp36l1, Syvn1, Mrpl14, Eif5, Uqcrh, Sdc2, Ndufb11, Ctsd, Pgk1, F5, Cyp3a9, Cacybp, Sec11c, Rnf10, Akr1d1, Sdhd, Pigr, Mrps7,
Lypla2, Shfl, Tpsb2, Plaa, Pon2, Msmo1, Tmbim6, Cept1, Fads1, C10h5orf15, Trappc1, Ddc, Tubb5, Pcca, Alad, Ndfip1, Hibadh, Zfand6, RGD1564906, Rbp1, Cyp3a18, Akap4, Usp33, Gstm1

Down-regulated or lower (326):
Abat, Abcb11, Abcc6, Abi1, Acaa1b, Acadm, Acly, Acox2, Acsl1, Acsl4, Acta2, Acy1, Adh1c, Adora3, Adtrp, Akr1a1, Alb, Alcam, Amacr, Anapc2, Ang, Apoa1, Apoa5, Apoc1, Apoe,
Arap1, Arhgef19, Asgr2, Asic3, Tat, Atp1b1, Atp5f1c, Atp5mc1, Atp5mf, Atp6v1h, Azgp1, Baat, Bcas2, Bckdhb, Bri3, Bsg, C4bpb, C9h2orf69, Ca3, Ca5a, Camk1, Capn15, Cavin3, Ccz1, Cd74,
Cd8b, Cdc50a, Cdo1, Cdv3l1, Cebpa, Ces1c, Cfi, Chchd3, Chst10, Churc1, Cideb, Cisd3, Cldn3, Cmbl, Cog2, Col18a1, Copb2, Cope, Cops4, Cops9, Cox7b, Cpb2, Crym, Csad, Cth,
Cycs, Cyp2c22, Cyp2e1, Cyp2f4, Cyp4f6, Cyp7a1, Dapk1, Ddx1, Dgat2, Dio1, Dmgdh, Dnajc3, Uox, Dusp11, Echdc2, Eci3, Eef1b2, Ei24, Eif3g, Eif4a1, Emc3, Ephx2, Etf1, Ethe1, Faap24,
Fabp1, Fads2, Fahd2a, Fam98a, Fasn, Fbp1, Fbxo9, Fbxw11, Fetub, Fgb, Fh, Fmo1, Fmo5, Ftcd, Fth1, G0s2, G6pc1, Gamt, Gbe1, Gc, Gclm, Ghdc, Gldc, Glul, Gnb1,
Gnmt, Grhpr, Gsta3, Gstt3, Guk1, H1f0, Haao, Hacl1, Hao2, Hebp1, Herpud1, Hmga2, Hnrnpk, Hrg, Hsd17b10, Hsd17b2, Hsd17b6, HSD3B, Hspa8, Iah1, Ibsp, Ier2, Insyn1, Itih3, Katnbl1,
Khk, Kynu, Lamtor2, Lcat, Ldha, Ldhal1, Lhpp, Lias, Lipc, LOC302085, Macrod1, Mag, Mat1a, Mbl1, Mcee, Mfsd2a, Mgat3, Mgat4b, Mgst1, Mif, Mpc1, Mpst, Mrfap1, Mrpl15, Mrpl43,
Mrps5, Mrps9, Msrb1, Mtarc1, Mtarc2, Myh9, Naxe, Ndufb10, Ndufb7, Ndufb8, Ndufs7, Ndufv2, Necap1, Nedd8, Nipsnap1, Nit1, Nit2, Nlgn2, Nme2, Nme3, Nrep, Nsdhl, Ntmt1, Nudt4, Nupr1,
Orm1, Otc, P4hb, Pabir1, Pccb, Pck1, Pdia4, Pdk1, Pdlim1, Pemt, Pfkfb1, Pgap6, Phb2, Pitpnb, Pkdcc, Pklr, Plg, Plpp3, Polg2, Ppa1, Ppp1r3c, Ppp2ca, Prdx1, Prelid1, Prkd3,
Proc, Prodh1, Prodh2, Prph, Psmb7, Psmc2, Psme1, Psmg1, Ptgr1, Pttg1ip, Pxmp2, Rab29, Rarres2, Retsat, RGD1309362, RGD1563521, Rida, Rnase4, Rnaset2, Rpl10, Rpl23, Rpl32, Rpl39, Rpl6, Rps11,
Rps15, Rps19, Rps6, Rrp7a, Samm50, Sars1, Scp2, Sdhb, Sds, Sec22b, Serf2, Serpina3c, Serpina3m, Serpina3n, Serpind1, Serping1, Serpini2, Sert1, Shmt2, Slc10a1, Slc22a18, Slc22a7, Slc25a25, Slc25a3, Slc25a30,
Slc27a2, Slc2a2, Slc37a4, Slc66a2, Smad5, Snx5, Sod1, Sparc, Spcs3, Spp2, Sptbn1, Srd5a1, Ssx2ip, Stac3, Stard10, Sult1a1, Sult1e1, Sult2a1, Tars1, Tbca, Thnsl2, Timm13, Timm8a1, Tln2, Tm4sf4,
Tmed9, Tmem14c, Tmem176a, Tnfrsf9, Tpt1, Trap1, Trir, Tsc22d1, Tsku, Tspan12, Tspan31, Tst, Ttc1, Txn1, Ugp2, Urod, Use1, Uso1, Usp38, Vamp4, Vkorc1, Vps25, Vps51, Vtn, Wdr12,
Yars1
